Metolazone
Homo sapiens, Enrichr library LINCS L1000 Chem Pert Consensus Sigs

Set type: genes differentially expressed after treatment with a drug or compound
Resource: https://maayanlab.cloud/sigcom-lincs/#/Download

Up-regulated or higher (246):
SLC47A1, AK4, NUP58, CDH2, TF, TOX, CXCL8, PNMA2, XPO7, KAZN, COL9A3, MT1H, SOX11, DIRAS3, AQP3, CBFB, MAGEH1, TFPI, NRCAM, LPL, ITIH2, MTUS1, ANXA5, ICAM2, MGP,
BFAR, FOXC1, BAMBI, F2R, MELK, ERGIC3, LAMP5, COLEC11, FAM171A1, CCNF, LIMS1, ELOVL2, BBOX1, POLE2, LAMP3, KHDRBS3, ABHD2, PLK1, LYVE1, TUBA1A, VPS35, CYP27A1, CCNE2, NPY1R, SPARC,
MAPRE2, LOX, GPX3, NRN1, NPDC1, ST6GAL1, APOC2, LRRC17, AZIN1, NDRG4, PPP2R2B, EIF5A, MRPS16, ARHGDIB, ARL6IP1, IGFBP5, ACAT2, SASH1, NUDT11, PCK1, SRC, PPP1R13B, SERPIND1, PTPRN2, CHCHD7,
ARHGEF6, LYPLA1, ATP9A, C1S, CASP2, TOR1A, PLAC8, NR2F2, PROM1, FGF1, EMP1, PCNA, PLLP, PPIF, BCAT1, CRABP1, FABP4, AGT, CFDP1, PTX3, PECR, TRMT2B, ERG, PUF60, PRKAR2B,
SPIN1, HOPX, DNTT, CIAO3, FMO2, PEG3, C7, NDUFAF3, FKBP1B, A2M, STK39, IPO7, PTDSS1, VCAM1, RNF167, ZBTB38, ALDH1A3, CXCL14, PADI2, RPS6KA3, PCDH9, PIPOX, THBS4, ADRA2A, EIF2S3,
ABLIM1, RGS4, ICAM3, SPINK2, GLDC, OAT, NPY, DLK1, NPHS2, DOK5, PCYOX1, IDH2, MT1F, RPP40, SELE, BGN, PRKCH, KLK10, COL2A1, TMEM255A, MALL, EMP2, SRPX2, SMC1A, MT1E,
GABRP, MBP, FABP1, MAB21L2, ERGIC2, MYBPC1, PAH, ITGA6, GAP43, IFITM1, NOL3, HAT1, CSRP2, WWTR1, PRMT1, BMP6, EFNB2, SCG2, GLYAT, SPP1, HEY1, IMPDH2, DNASE1L3, DAXX, RFC5,
FABP5, CLU, CEACAM5, MAFF, TNFAIP3, FGFR4, NES, FGF9, MLF1, BHLHE41, SERPINA3, CD34, PFKL, GTF2H3, PLPBP, SRPX, TMSB15A, ALDH1A2, GNAS, SPAG16, PKIA, MFNG, ADGRG6, RBP1, MDK,
SOBP, ASH2L, UGT2B28, SGCB, MT1HL1, DYNLL1, ELF5, COG7, PLSCR4, TNFSF10, PLIN3, RBP4, KRT23, NDRG2, TM4SF1, NEBL, FABP7, ABCA8, KLF2, PLAT, DKK1, FSTL1, LMO2, SCNN1B, HSPH1,
TUBB2A, CHI3L2, NRIP3, DHFR, NFAT5, ZW10, ASCL1, PIGP, CYBA, RPS6KA1, PDGFRL, CFI, MMRN1, ADGRL2, AOC1, HELLS, SMOX, KIF15, GPC3, MRPL57, CDCA4

Down-regulated or lower (246):
RXRA, MMP7, IDO1, LPCAT1, PLAU, RPS6KA2, ANPEP, NUPR1, LTF, ENPP2, SUCO, NOTCH2NLA, AIM2, PLXNB2, CNN1, PLCB1, FABP6, RUNX3, CPB1, LEF1, SAMSN1, SMTN, AKR1C3, FUT9, FBLN1,
REG3A, BIRC3, ACTG2, IDE, PIP, MICALL2, ACSL1, JAG1, OSR2, CCL13, MAGEA3, MICAL3, ID1, DMXL2, PRG2, SVIL, MICAL2, CTSK, STUB1, PLN, KRT7, TGFBI, EIF1AY, TLR2, PMP22,
GRIA2, CD86, MEIS2, COL16A1, MYRF, PDZK1IP1, SPINT2, CD48, SIDT2, CD40, S100A2, FTH1, MPO, SGK1, ZBTB20, SQOR, MAGEA4, GRB7, GNA15, P2RX1, SMG7, MYO10, ASNS, MLLT3, JCHAIN,
TMPRSS3, CKB, PDLIM7, RAP2C, SERPINA1, SLC6A8, PEA15, NBPF10, TPSAB1, VPS13C, TSC2, CEACAM6, NCOR2, CD55, ODC1, CUX1, PRAME, SOCS1, CBX6, RAD23B, SELENBP1, TUBB6, MYLK, ZEB1, RPS4Y1,
SCGB1D2, PIEZO1, RAMP1, PLXND1, ZNF532, SLC33A1, TES, CXCL10, DMPK, PON3, TPM2, PCP4, KAT2B, DCLK1, VEGFA, CSTA, CYP1B1, ANXA4, CST1, STC1, CCN3, COL4A5, NELL2, FAM50A, SLC24A3,
EXT1, COL15A1, TWIST1, SCNN1A, ZNF395, MOCOS, STK10, KDM5D, KRT18, KRT17, TRIO, ORC1, PSIP1, LAMB3, AHNAK, PGGHG, CDKN2A, KCNMA1, ITGAM, IRS2, KRT14, ATP2B1, IL10RA, GPR87, MAP7D1,
TPSB2, RNF19B, NPTN, DROSHA, DEGS1, MTCL1, DAP, GPNMB, NCF2, SOCS2, TRAPPC3, P2RY14, SLC39A6, RAB9A, OLFM4, KYNU, SHC1, AGR2, TENT4A, ERBB4, HDC, MET, EHBP1L1, IPO13, PIK3CA,
MEST, CPA3, EMX2, CELSR1, COL6A2, CBX7, USP3, CDCP1, FLNA, APOD, ARNT2, RAB38, PLA2G4A, PAGE4, PPP3CA, PPFIA1, PFKM, GSDMB, TYMP, SCGB2A1, TCN1, CAMP, CCR7, REG1A, CFTR,
CDC42EP3, FNDC3A, SLC7A7, MAGEA6, PDGFC, SEMA3C, FKBP4, OSBPL10, RAB11FIP2, NXN, SLC39A8, CLC, BLVRB, NFE2L3, MICALL1, DES, MLPH, CXCL9, RCAN2, CDK5RAP3, SNAP25, NOTCH2, LMOD1, CFD, LCN2,
SSX1, PXN, FNBP1, STXBP6, SNAI2, SLC7A5, GREM1, TRIB3, ARL4A, NVL, RTN3, METRN, ADARB1, SLC1A1, TAGLN, BAG2, STK26, SYT1, CTBP2, FCER2, PELO
